Cohesin-Runx1 Synergistically Perturbs Looping GSE131581 1
Homo sapiens, Enrichr library RNAseq Automatic GEO Signatures Human

Study: GSE131581
Set type: genes differentially expressed between conditions of a GEO RNA-seq study

Up-regulated or higher (250):
AFDN, HOMER1, EPDR1, SUN1, LKAAEAR1, PTPN3, ANKH, EPHB6, IGFBP4, DMPK, SORD, SC5D, VSIG10, BANK1, MLC1, LSS, EMILIN2, ADD3, TRIM44, COL4A2, SOAT1, ZEB2, MYD88, UBTF, ABI2,
CA8, UNG, KIFC3, SPATS2L, AMER1, BCL9, MPRIP, HMGCR, ECE1, TM7SF3, FAM13B, SMAD3, AC007192.4, SORL1, RTL10, COCH, RASAL2, RCBTB2, LY86, MSRB3, IPO4, AC005943.2, AHNAK, SPNS2, TRMT61A,
ARHGAP35, FGFR1, STAG1, LRP4, DPY19L2P2, ZBTB44, CYFIP1, GTF3C6, POLR1A, FCHSD2, PLPPR3, CFD, DNAJA1, GNPNAT1, CTB-133G6.1, CRACR2A, PEBP1, ADISSP, HERC5, AOAH, PLXNA1, NIPSNAP3A, BEND3, ATP13A2, JUP,
GAS7, MSI2, MARCKSL1, PLEKHO1, RASGRF1, MFAP4, PCED1B, RP11-872D17.8, SNTB2, CHST10, CDCA7, PRDM11, MBNL3, RP11-468E2.2, RP11-1035H13.3, STING1, TSPAN3, KCNJ15, IGSF10, ANKRD50, ACACA, ERG, QTRT2, SH3TC1, ERV3-1,
FJX1, JPT2, CD96, NBPF12, ADA2, EPHB4, TBC1D14, TUBB4B, SAMD11, STEAP3, LMO7, NFAM1, CD84, DHCR24, SCD5, LRP11, GTF2I, GNG4, H6PD, ALMS1, SETDB2, AC096949.1, NCOA2, DMWD, RHEBP2,
NQO1, NBPF1, ATG9A, TBXAS1, APBB1IP, FXN, DYNLL1, PPDPF, AMZ1, PHF14, LMAN2L, KATNAL2, LDLRAD3, HSPA8, LPIN1, MTSS2, TFEC, KCTD12, CALM3, SPCS2P4, KCNG2, CYTH3, C1orf198, NEU3, GEMIN4,
GALNT10, CTNNA1, CTTN, TYSND1, GLIPR1, CFAP97, IRF5, SNX30, PRKAR1B, KLHL23, ALDH5A1, CACNB4, LMTK2, GNA12, EXOC7, NUP188, LYZ, PLAGL1, USP43, TTLL12, TFRC, F5, PECAM1, SLC25A13, TSPYL1,
DCBLD2, SCFD2, ITCH, ZNF318, XPC, PIK3AP1, PIK3R3, KEAP1, ARSB, TCEA3, ARRDC4, ATP11C, MACC1, CILK1, SUSD1, NR1D2, ZNF704, NBPF20, PM20D2, PRRC2B, PRTN3, NBPF9, ARMC6, STMN3, ADGRA3,
MDN1, RPP40, ZNRF3, LRRC24, RERE, PDE1C, U2AF2, TUBB3, RFX5, ALCAM, NLN, TMEM117, GEMIN5, TJP2, ARHGEF18, F13A1, CHST4, TERT, SLC12A7, BTBD6, PUS7, ADI1, VIM, GALNT7, WDFY4,
CYP1B1, HELZ2, UCP2, PDE3B, RP11-108O10.8, PXN, UTP20, SQLE, NAAA, MXD4, ELANE, UTP4, RUNX2, MYO18A, XYLB, WASF1, TAP2, WDR35, PLCG1, SPG7, AC013461.1, LPXN, ARHGAP23, USP41P, LANCL2

Down-regulated or lower (250):
AAK1, AARS1, ABCA1, ABCA7, ABCG1, ABHD17A, ACSL1, ADGRG3, ADM2, AFF2, AGAP2, ALPK1, ANO9, ANXA3, APOBEC3C, APOC4-APOC2, ARFGAP3, ARHGAP9, ARID3B, ASPHD2, ATF3, ATF4, ATP6V1C2, ATP8B4, B3GNT2,
BASP1, BEX1, BMF, BSDC1, BTG1, C3AR1, C5AR1, CACNA2D4, CAMK1, CAMTA2, CAPG, CAPN2, CARS1, CBS, CCDC88B, CCL2, CCL5, CCND1, CCND3, CCPG1, CDC42SE1, CDK2AP2, CEBPB, CHAC1, CHP1,
CHPF, CLEC2D, CLEC7A, COL18A1, COL23A1, CORO2A, CRELD2, CRTC2, CSF2RB, CSGALNACT2, CSRNP1, CST7, CTH, CTSD, CXCL8, CXCR4, CYBB, CYFIP2, CYLD, CYTH4, DAPP1, DBN1, DDAH2, DDIT3, DDIT4,
DGKA, DNHD1, EIF1, ENO2, ERN1, ETS1, FAM229A, FCAR, FCRL1, FGD4, FILIP1L, FLOT1, FYN, GARS1, GPR84, GPSM3, GPT2, GSN, GTPBP2, HCK, HDAC5, HERPUD1, HGF, HIP1R, HOXB9,
HPGD, HSH2D, HSPA13, HVCN1, HYOU1, IFITM1, IL18R1, IL2RG, ITGB7, ITPRIP, JAG1, JDP2, KDM6B, KIF21B, KLHDC7B, KRT23, KRT81, KRT86, KSR1, LAIR1, LAT2, LGALS12, LONP1, LPAR2, LRPAP1,
LYST, MARS1, MCEMP1, MCU, METRNL, MICAL1, MIDN, MKNK2, MLST8, MPZ, MS4A3, MST1, MTHFD2, MXD1, NAGK, NAMPT, NCF1, NCF1B, NDRG1, NFIL3, NFKB2, NSUN5, NTSR1, NXF3, OSBPL6,
OSCAR, OSTF1, P2RX7, P4HB, PADI2, PAG1, PCBP3, PCSK7, PEX5L, PHLDA1, PIK3R5, PLCG2, PLCH1, PLEKHG2, PLOD3, PLPPR2, PNP, PNPLA2, PPP1R15A, PPP1R18, PPP1R3B, PRG2, PRKCB, PRRT4, PSAT1,
PTPN6, PTPRE, RAB8B, RASA2, RASSF4, RBCK1, RETN, RFLNB, RHOC, RHOU, RNF24, RP4-742C19.12, RPS6KA2, RTN4RL2, S100P, S1PR3, SASH3, SAT1, SEC24D, SEPTIN1, SEPTIN5, SERPINB1, SERPINB10, SERPINB8, SESN2,
SH2D3C, SH3BP2, SHMT2, SIRPA, SLC1A4, SLC1A5, SLC22A15, SLC27A2, SLC2A3, SLC35H1, SLC7A11, SLFN5, SMOX, SNTB1, SPRY4, SPTB, SRGN, STAG2, STC2, SUCNR1, SYTL1, TAGAP, TESC, THEMIS2, TMEM39A,
TMOD2, TNF, TNFAIP3, TOR4A, TPM4, TRBV7-4, TRGC1, TRIB3, TRIM38, TSC22D3, TSPOAP1, TUBA1A, UBALD2, UNC5B, UNC5C, VAT1, VEGFA, VLDLR, VSIR, WARS1, WIPI1, WT1, XBP1, ZBTB7B, ZNF503
